Organism: Homo sapiens
Source: Enrichr library LINCS L1000 Chem Pert
Set type: genes differentially expressed after treatment with a drug or compound
Resource: https://clue.io/

Up-regulated or higher (233):
AASS, ABCA5, ABCA6, ABCC3, ABRAXAS2, ACAP1, ACSF2, ACTG1, ADCYAP1, ADGRL4, ADIPOR2, ADO, ADRA2A, ADRA2B, AIRIM, AK2, ALAD, AMDHD2, ANGPTL2, ANKLE2, ANKRA2, ANKRD10, ANKRD17, ANKRD6, ANXA2,
ANXA4, AP1G2, AP1S2, AP2S1, APLP2, APOC1, APOE, APOO, AQP1, ARG2, ARHGAP28, ARHGEF3, ASIC2, ATAD3A, ATG12, ATP11A, ATP2B1, ATPAF2, ATXN10, B9D2, BAHCC1, BAP1, BCKDK, BCL7C, BDH2,
BRCC3, BRS3, BTD, BTN3A1, C11orf71, C6orf47, CA14, CA5BP1, CACNA1B, CACNA1D, CALM3, CALU, CAPN10, CASP6, CBL, CCDC59, CCDC6, CCL17, CCL25, CCND2, CCR9, CD44, CDC45, CDK13, CDKN2A,
CELSR3, CENPF, CEP104, CEP85, CFH, CHAF1A, CHD8, CKB, CLEC16A, CMAS, CMC2, CNIH3, CNOT9, COBL, COL1A1, COPZ2, COQ8B, CORO1B, CPB2, CREB1, CREM, CRHR1, CRKL, CSF3R, CST8,
CSTF2T, CTBP1, CTTN, CYP2B7P, CYP2C18, CYP39A1, CYP46A1, CYP4A11, DCLRE1C, DCT, DDAH2, DDX28, DDX31, DGKZ, DKK3, DNAAF2, DPM2, DSG2, DSN1, DTNA, DYRK2, DYRK3, DYSF, E2F3, ECH1,
EDEM3, EEF1D, EGF, EHD3, EI24, ELF5, EMC7, ERAP1, ERBB3, EYA1, FAM149B1, FAM168B, FAM174C, FBP1, FBXL14, FGF5, FGF6, FLOT1, FOXF1, FRY, FZD8, GABRB2, GIN1, GINS2, GOLGB1,
GP5, GPC1, GPR107, GPR22, GRIK2, GSTA3, GTF2E2, GUCY1B1, GUCY1B2, GULP1, HAVCR1, HBB, HCFC2, HEG1, HEMK1, HFE, HLA-C, HLF, HNF4G, HOMER2, HSPB1, INPP5D, ITGAE, ITGB1, ITGB3BP,
ITGB5, ITPR1, IVNS1ABP, JPT2, KAT8, KHDRBS1, KIF5C, LAMA1, LOC100505650, LPIN1, MAP3K7, MAP7D1, MATR3, MED27, MFF, MIA2, MPIG6B, MRPL11, NABP1, ODR4, P4HA2, PANK3, PCM1, PKDREJ, PKP3,
PMM2, POP4, PPIL2, PPP2R5D, PPP6C, PRCP, PRKAG2, PRKCI, PUDP, PWP1, RAB3GAP2, RAD50, REG1CP, RNF167, RTCB, SH3BP5, SLC17A7, SORBS3, SOWAHC, SPACA9, SPR, SSBP2, SYK, SZRD1, TAF1A,
TCERG1, TKFC, TLCD3A, TRAPPC11, UBE2C, UTP14A, VWA7, WWC2

Down-regulated or lower (221):
AKR1C1 CASP3 NRAS IGF2R CCDC92 FBXO11 FKBP1A VCAN BRD3OS DFFA FRMPD4 TGFBR2 THAP11 ZSCAN2 DST CEP97 DIO3 ST3GAL5 PIGB TACC2 MRPL19 ESRP1 DNAJB5 CAPRIN1 ELP5
TSPAN4 HAND2 KDSR AMOT TSPAN6 MVB12B ACOT7 CRY2 LPGAT1 HNRNPH1 CORO7 SHLD2 CLTCL1 CASP2 FAM222B CALR AKAP9 FIS1 DNM2 PPP1R16B CBLB CRYZ CDK16 BDH1 PLA2G4A
ZMYM2 CHD3 CAPZA1 HBQ1 CLDN11 RFX5 CCT5 DPF2 GRID2 AP3S2 FXR2 VPS72 FLJ11292 CEP57 HOXB6 PSME1 CDC25A CLIC3 CCNH EPS8L2 ADK DGKA DICER1 EFCAB14 ARL1
KANSL1L LBR CLTB DMD ARPP19 EPAS1 FBLN2 CNTNAP1 MYBL2 AKAP13 DSP RPL39L LRRC41 GPR161 BEGAIN CHUK BBLN PFKL ADRA1A SMNDC1 FKBP14 ADCY9 ATRX CABIN1 GRIN1
TIMCC GATA3 CAPN2 WSB1 RBM48 GALNT10 ANKRD46 ALDH9A1 CEP290 GMNN CRYAB NGRN GFRA3 GFPT1 DMAC2 RRP8 CFAP410 CLEC1B CRISP3 IGHM CDK10 ARRB1 NUP133 FEV COPS2
IL6 ATP2A3 HLA-DRB6 ADAMTS2 C2orf68 ADGRB1 IL16 ABHD5 ELK4 DHRS2 ELF4 ENAH ALDOA ATP5F1C USP14 CNOT3 KIF14 GLOD4 HAP1 PAICS TLE1 COL4A3 CPOX FANCE FHL1
GRIK3 C2 GYPA EVA1B UBE2L6 DOT1L MACF1 MSH6 CYP2W1 CDT1 ID2 ALDOB CLEC5A CASKIN2 PTK2 GH1 CDC14A CRK FN1 ANXA2P3 CAPN3 HILPDA CAPNS1 HNRNPDL CALM3
ZNF589 CEBPA FOXK2 CASP7 HR44 GABRP CARHSP1 ACTR5 CYP1A1 CRYBB1 GNG11 ASGR1 SNCA IGSF3 DNAJB1 HNRNPL COPB2 ZSCAN18 ENPP4 ADORA3 CENPC FAM135A AGER CDH2 ATP6V1D
DNAH17 H2BC8 NFIL3 HSPA1A EML3 IL1R1 UTP25 ARID3B ATRN CYP4F3 FPGT HTRA1 CEP135 DKC1 HIF1A CUL3 PRB1 GTF3A NAV2 AOAH CYP2C9

Set: CPC006 HT29 24H-narciclasine-10.0
